Organism: Homo sapiens
Source: Enrichr library LINCS L1000 Chem Pert
Set type: genes differentially expressed after treatment with a drug or compound
Resource: https://clue.io/

Up-regulated or higher (85):
- MTCL1 (microtubule crosslinking factor 1)
- PDK4 (pyruvate dehydrogenase kinase 4)
- DCN (decorin)
- GYPC (glycophorin C (Gerbich blood group))
- TFF3 (trefoil factor 3)
- BEX3 (brain expressed X-linked 3)
- OLFM4 (olfactomedin 4)
- CYP1B1 (cytochrome P450 family 1 subfamily B member 1)
- ITGBL1 (integrin subunit beta like 1)
- CD24 (CD24 molecule)
- DEPP1 (DEPP autophagy regulator 1)
- POLR1D (RNA polymerase I and III subunit D)
- TGFBR2 (transforming growth factor beta receptor 2)
- EPAS1 (endothelial PAS domain protein 1)
- YPEL5 (yippee like 5)
- HNRNPH1 (heterogeneous nuclear ribonucleoprotein H1)
- CXCL12 (C-X-C motif chemokine ligand 12)
- MYC (MYC proto-oncogene, bHLH transcription factor)
- DAB2 (DAB adaptor protein 2)
- ID1 (inhibitor of DNA binding 1)
- SLC39A6 (solute carrier family 39 member 6)
- PECAM1 (platelet and endothelial cell adhesion molecule 1)
- IGHM (immunoglobulin heavy constant mu)
- CD36 (CD36 molecule (CD36 blood group))
- HACD1 (3-hydroxyacyl-CoA dehydratase 1)
- FABP4 (fatty acid binding protein 4)
- FHL1 (four and a half LIM domains 1)
- MYO5C (myosin VC)
- ZMYM2 (zinc finger MYM-type containing 2)
- LPIN1 (lipin 1)
- LYVE1 (lymphatic vessel endothelial hyaluronan receptor 1)
- SERPINE2 (serpin family E member 2)
- MERTK (MER proto-oncogene, tyrosine kinase)
- FBN1 (fibrillin 1)
- MMP7 (matrix metallopeptidase 7)
- CST3 (cystatin C)
- PDGFD (platelet derived growth factor D)
- MARCHF8 (membrane associated ring-CH-type finger 8)
- FHL2 (four and a half LIM domains 2)
- RGS5 (regulator of G protein signaling 5)
- TRIM8 (tripartite motif containing 8)
- CAVIN2 (caveolae associated protein 2)
- TPSAB1 (tryptase alpha/beta 1)
- ANXA4 (annexin A4)
- AGR2 (anterior gradient 2, protein disulphide isomerase family member)
- UTRN (utrophin)
- ZBTB18 (zinc finger and BTB domain containing 18)
- IGFBP7 (insulin like growth factor binding protein 7)
- DDIT4 (DNA damage inducible transcript 4)
- DEPTOR (DEP domain containing MTOR interacting protein)
- TSPAN4 (tetraspanin 4)
- LAMC1 (laminin subunit gamma 1)
- ALDH1A1 (aldehyde dehydrogenase 1 family member A1)
- AKR1C3 (aldo-keto reductase family 1 member C3)
- ALCAM (activated leukocyte cell adhesion molecule)
- PTGER4 (prostaglandin E receptor 4)
- REG3A (regenerating family member 3 alpha)
- BEX1 (brain expressed X-linked 1)
- PDCD4 (programmed cell death 4)
- ZFP36L2 (ZFP36 like 2 zinc finger CCCH-type)
- IGHD (immunoglobulin heavy constant delta)
- MARCKS (myristoylated alanine rich protein kinase C substrate)
- SMPDL3A (sphingomyelin phosphodiesterase acid like 3A)
- MYOF (myoferlin)
- CCNG2 (cyclin G2)
- BASP1 (brain abundant membrane attached signal protein 1)
- CPA3 (carboxypeptidase A3)
- NID1 (nidogen 1)
- ADH1B (alcohol dehydrogenase 1B (class I), beta polypeptide)
- IGFBP4 (insulin like growth factor binding protein 4)
- NRCAM (neuronal cell adhesion molecule)
- P4HTM (prolyl 4-hydroxylase, transmembrane)
- N4BP2L2 (NEDD4 binding protein 2 like 2)
- TM4SF4 (transmembrane 4 L six family member 4)
- PCMTD2 (protein-L-isoaspartate (D-aspartate) O-methyltransferase domain containing 2)
- SEC14L1 (SEC14 like lipid binding 1)
- TNS3 (tensin 3)
- AREG (amphiregulin)
- AKT3 (AKT serine/threonine kinase 3)
- SRGN (serglycin)
- MGP (matrix Gla protein)
- HHEX (hematopoietically expressed homeobox)
- TJP2 (tight junction protein 2)
- TTN (titin)
- FBLN1 (fibulin 1)

Down-regulated or lower (39):
NELL2, KLHDC10, RGS4, LIMCH1, CHI3L2, SDC2, CRKL, ELOC, TUBA4A, TMEM158, MAGEA3, PFKP, EIF5, PLK1, HBEGF, CDC20, ENO1, SERPINB2, VGLL4, TOMM34, TREM1, PTN, SLC7A8, NVL, BST2,
PSD3, TNFAIP6, NDN, ALDH1A2, PLCXD1, P4HA1, IGFBP5, RCAN1, CSRP2, YWHAB, SHB, SCG5, CST6, PLAUR

Set: LJP007 MCF7 24H-HG-14-10-04-1.11
